ADAT1
Homo sapiens, Harmonizome dataset CM4AI KOLF21J CRISPRi Gene Perturbation Atlas

adenosine deaminase, tRNA-specific 1. This gene is a member of the ADAR (adenosine deaminase acting on RNA) family. Using site-specific adenosine modification, proteins encoded by these genes participate in the pre-mRNA editing of nuclear transcripts. The protein encoded by this gene, tRNA-specific adenosine deaminase 1, is responsible for the deamination of adenosine 37 to inosine in eukaryotic tRNA. Alternatively spliced transcript variants have been described. [provided by RefSeq, Jul 2010] (NCBI Entrez Gene Database, 23536)

Set type: gene perturbation
Association: gene-gene perturbation associations by differential expression of gene A following perturbation of gene B
Measurement: gene expression by RNA-seq

Increased expression (232):
SPDYE6, BTC, KHNYN, PCDHB4, SSTR1, TM4SF20, OR10A4, CCDC62, PAX7, FAM90A1, FLI1, NXPH4, ENTHD1, IGFL3, TAS2R31, ZNF99, CES3, PDE6C, RASL10A, ASB15, SLC6A1, SLC5A4, GPR52, ADGRE3, GIMAP4,
VAMP5, SLC39A5, LRRC61, MUC22, CRYGB, TAS2R19, MPP4, FAM181A, ITIH6, KCNU1, GAD1, PNLDC1, GNRHR, OC90, SPDYE11, NRROS, POSTN, ARSI, SLC2A12, RPL3L, EDDM3B, LCN10, F2, TMEM82, C8orf74,
CYP4A22, SPMAP2L, HTRA4, RIC1, PDF, TMPRSS3, ADRB1, OR1C1, PIRT, TMEM190, FAM107A, IL16, LDB3, ZNF521, UNC93A, SPMIP2, EPCIP, LIPT2-AS1, SPAAR, SMIM43, LY6L, MUCL3, HJV, GPRASP3, NIBAN3,
PLEK2, RBM44, GTSF1, CD48, CHRD, CCDC13, PCDHB10, PCDHB12, PTPRQ, GDA, MTNR1B, PCDHA1, CAPN14, IL31RA, PTP4A1, NR1I3, ID4, EXOC3L1, CFAP45, ZAN, RNF113B, MIP, BHLHA9, AWAT2, OVOL3,
CYP3A7, DNMT3L, MAGEB17, CACNA2D1, HOGA1, CDHR5, HPD, F2RL3, TAF7L, PCDHGA2, TMEM130, NUPR1, EVPLL, ADGRA1, DKK4, ONECUT3, DES, MBOAT4, CCL27, RSAD2, RAD21L1, CT55, ZNF703, CDC20B, CERKL,
CNGB3, TEX11, PFN4, C1orf105, TSPAN19, HLA-DMB, MEPE, CXorf58, CNGB1, BHLHA15, GOLGA8H, LRRC26, CD27, SLC38A3, CWH43, SAMD5, HK3, ITGA10, LY96, SLC4A1, UFSP1, CD200R1, GPR68, NCR3, OR52N5,
PBXIP1, KMO, OR14A16, LAMP3, PODN, ZBED6, CCDC83, OTX1, SLC25A26, LPA, PKP1, ZNF648, KCNH3, TMEM215, THEM6, BTBD19, GPRC5D, LEP, ACKR3, CAMK1G, SLITRK6, MAEL, MST1, VCAM1, LOC102724877,
PLA2G15, LOC124904542, ZNF597, CRYGS, KCNJ12, NOP16, CTIF, FBXL17, RAP1A, TTBK2, PPIA, TMEM45A, PGRMC1, CACYBP, DOK4, RALA, MTERF4, ERCC6L2, TOP2A, CSTL1, PSENEN, DPH3, CPD, CLDN4, PDGFB,
PFN1, ELK4, MRPS30, IRF9, EMC6, TMEM147, ADARB2, UCP2, SERINC5, USP6NL, PCID2, DBF4B, NDUFV3, PLD2, HRAS, INTS7, EPM2AIP1, HDGFL2, TOMM40L, HLA-G, IGSF22, GRM6, NXPE1, C1orf52, EPB41L2,
PNKP, TP53BP2, IDI1, TPRG1L, TWF2, SPIN4, IMMP2L

Decreased expression (101):
TTC16, SCN7A, ECT2L, TRAM1L1, CLPSL1, SV2C, HBQ1, CATSPERT, GPR179, CACNA1F, PCDHA6, WFDC13, PSORS1C2, PCDHGA5, LIME1, IFI6, CD163L1, HAAO, INMT, ALPK2, C11orf86, INKA1, MYOCOS, GJD2, GAD2,
HLA-DOB, APOBEC3G, ANKRD34A, UBQLN2, SOX11, DPEP3, PARP12, TSPAN11, LZTS3, FHAD1, ULK1, SLC25A28, ADGRB2, ZNF215, FAT1, ADRA2B, FLRT1, C17orf78, GFRA2, TM6SF2, PTP4A2, PDK1, NPR2, ANGPTL1, ADAT1,
SLIT3, PIM1, EFCAB7, BBS7, SMIM15, ATOSB, ZNF688, STX1A, BEAN1, BST2, TJP2, CLN6, TMEM126A, CCDC160, SOX6, ELN, LENG8, SPRTN, GPR18, TGIF2, EPB41, MLKL, MCC, TMEM120B, COA3,
SFXN4, MCF2, GIPC2, PRICKLE3, RPL9, CRB3, PTPRG, GSG1L, GABBR2, MAOB, ATXN2L, BMP1, STYK1, STRN, TAF1A, KCNK13, RNF10, ST6GALNAC4, INAVA, TIMP1, PPP2R5B, DKC1, NUAK2, CPNE1, EIF3L,
PIDD1
